Organism: Mus musculus
Source: Enrichr library RNAseq Automatic GEO Signatures Mouse
Set type: genes differentially expressed between conditions of a GEO RNA-seq study

Up-regulated or higher (250):
Klri1, RP23-416J8.1, Strip2, Ptcd3, Palm3, Zfyve28, Fastkd3, Palmd, Ppip5k1, Zkscan1, Htr6, Grem2, Tigar, Mgat3, Ppm1h, Nxpe3, Rai1, Dgkq, Osbpl6, Polr3g, Ube4b, Ak9, Ksr1, Camsap1, Slc41a2,
Dhx8, Dnajc6, Tbc1d9, Cux2, Pigo, Nrg1, Wdr7, Tubgcp6, Mrs2, Dglucy, Tecpr1, Tmem200c, Socs5, Hmgxb3, Hlcs, Pik3r4, Pip4k2b, Eif4g1, Ggcx, Tro, Slc16a13, Atp2b2, Slc20a1, Trmt5, Siah3,
Eif2ak1, Nacc2, D130043K22Rik, Gbp4, Slc8a3, Tspyl5, Sez6l, Trpm2, Sema4f, Ablim2, Neurod4, Dennd4b, Armcx2, Ppp1r1c, Irgq, Apc2, Atp1b1, Nphp4, Gm6206, Inpp5f, Zmat3, Mpp2, Fbxo40, Kcnj12, Map3k4,
Pagr1a, Hsd17b2, Dlat, Dync1h1, Rps6ka2, Aqp6, Ipo11, Fhip2b, Clstn2, Cd7, Rassf5, Gm20518, Mrpl35, Ldlr, Ttbk1, Stk35, B430305J03Rik, Trak1, Glyat, Tnpo2, Gm10684, Gm42791, Add2, Dlk1, Hspa4,
Ptpru, Spry3, Erbb3, Cntn6, Ranbp6, Acly, Slc45a4, Adar, Apba1, Aldh5a1, Rassf4, Colgalt2, Tmem44, Bcorl1, Ubfd1, Mpp7, Pik3cb, Fhod3, Gpc2, Atp9b, Fbxo42, Map1a, Ttc39a, Snap91, Trmt10a,
Cacnb2, Abcg4, Snx19, Slc9a1, Slc5a11, L3hypdh, Upf1, Fads6, Jmjd4, Cdkl1, Trim67, Cand1, Lrsam1, Ablim1, Bcl9l, Atg2a, Adgrl1, Clec2h, Mtor, Itga3, Smim5, Syt2, Foxj1, Slc10a4-ps, L3mbtl4,
C2cd2, Kcnd1, Slco5a1, Myo18a, Hdlbp, Ank1, Slc35e1, Slco4a1, Nol10, Mief1, Fbxl18, Rab11fip4, H2-Eb1, Dnai3, Txnrd1, Opn3, Slc25a15, Sfrp4, Duxbl1, Sox13, Slit2, Megf6, Klhl12, Acp7, Ift140,
Gm6685, Epb41l1, Rptor, Cnst, Ddhd2, Fasn, Map3k12, Ogfod1, St3gal6, 2810021J22Rik, Acan, Pnpla6, Ccdc159, Dpp9, Gramd2a, Ube2o, Gon4l, Disp2, Nfatc2, Zfp870, Coro2a, Nacad, Tmppe, Tnfrsf21, H2bc8,
Ankrd27, Sec24c, Fitm2, Odad2, Acad9, Wdr49, Map3k9, Pik3cd, Megf8, Pstpip1, Slc1a1, Capn15, Tbc1d4, Vgll3, Magee1, Sap130, Sarm1, Bcl2l13, Nyap1, Shh, Tbl2, Tmem229b, Gm32810, Gfod1, Spata2,
Adam23, Zfta, Ctif, Fbxo41, Dysf, Bbs10, Pafah1b1, Hhipl1, Sod2, Gm14137, Rab11fip3, Scel, Clcn5, Cgnl1, A930011G23Rik, Fam168b, Dnah8, Cdh24, Prr12, Entpd7, Gm13534, Pnpla3, Ca15, Stard4, Bltp3a

Down-regulated or lower (250):
H2-Oa, Nts, Dclk3, Ift57, Dync2li1, Klf13, Ly86, Lrrc2, Sbds, Gm10177, Hmgb2, Tpp1, Casp8, Nab2, Cd63, Nmi, Oxtr, Ccnq, Cst3, Tnfrsf12a, Gm43110, Gm15427, Ccdc90b, Ppp1r17, Rpl26,
Ech1, Sqor, Tnfrsf10b, Cdkl3, Ly6h, Npy, Zfp541, Nfkbid, Cetn3, Sugct, Ttc12, Ace2, Dbx2, Tcf15, Npm1, Ppp6c, Carnmt1, Ermard, Rtn4rl1, Foxq1, Skor2, Tac1, Pxdc1, Tnfaip6, Selenof,
Ncf2, Pamr1, Gm9794, Popdc2, Rprm, Cpne8, Rpl29, Avil, Rps10, Nucb2, Cks1b, Adgrg5, Igbp1, Tmed10, Sdc2, Ddit3, Rps23, Bcap29, Fam204a, Rpl15-ps3, Gm6710, Gm10167, Ormdl3, Gm7332, Slc37a2,
Rps12, Rpl3-ps1, Rsu1, GM11518, H2-Ob, Fus, Rpl22, Prdx1, Gm3488, Rpl39, Gm15989, Tnfaip2, Zbed3, Fbln2, Gng5, Gm29257, Gm4742, Tac2, Camk2n1, Gm5822, Rps12-ps3, Gm8237, Hfe, Rnf181, Rida,
Gm7507, Qpct, S100a1, Rps27, Ginm1, Cela1, Rps24, Nmur2, Agmo, Mt3, Pgm5, Lxn, Cux1, Dbpht2, Nmu, Serpine2, Fcgr2b, Tusc3, Ggh, Rxrg, Thap12, Knl1, Dap, Fas, Arpc5,
Pnrc1, Rpl21, S100a13, Adam15, Chrm4, Rpl27-ps3, Rasd1, Lad1, Prnp, Gria1, Snrpe, Plekha7, Nsmce4a, Gdpd2, Liph, Siah1a, Ptpn18, Rps7-ps3, 1110004F10Rik, Pcna, Rpl34-ps1, Naca, Mettl9, Rpl36a, Slc66a3,
Tceal9, Tlr6, Id3, Crem, Gm3752, Rab29, Tlx3, Csnk2a1-ps3, Pkig, Chi3l1, Gpr15lg, Frzb, Eif3e, Rpl7, Fam229b, Gng10, Ankra2, Astn1, Gm6821, Rpl37rt, Cd80, Gm4149, Lrrc10b, Rps27a, Kcng2,
Ing2, Gap43, Ska2, Npl, Eif2s2, Tmem202, Gm12918, Serpina3g, Myo1h, Arpc2, Cwc15, Gm12222, Rab38, Fbxo4, Mras, Serpinb1b, Sumo2, Rpl5, Pilra, Btbd1, Ube2r2, Thy1, Rpl10, H3f3a, Npr1,
Pa2g4, Plscr4, E130114P18Rik, Gm3636, Anxa5, Chrdl1, Tm7sf3, Gm7536, Rps18-ps5, Plb1, Psma3, Prkcg, Gm13237, Rtraf, Rps27l, Gm9843, Frrs1, Cacng5, Nsa2, Col23a1, Snrpd1, Gm6863, Spcs2, Rpl35rt, Syf2,
Ikbip, Xrcc4, Itm2c, Bri3, Hmgn1, Rps13, Gm13680, Suv39h1, Snx5, Ddah1, Dbi, Pals2, Glp2r, Adora2b, 4933427G23Rik, Fxyd2, Gm14760, RP23-179K7.3, Stac, Nsmce2, Slc14a1, Rpl39-ps1, Arsk, Id4, Rps26

Set: Dynamics Cord Fus-Mediated Proteinopathy GSE112629 1
Study: GSE112629
